Organism: Homo sapiens
Source: Harmonizome dataset Tahoe Therapeutics Tahoe 100M Perturbation Atlas
Set type: drug perturbation
Association: gene-drug perturbation associations by differential expression of gene following drug perturbation
Measurement: gene expression by RNA-seq

Increased expression (100):
- HSP90AA1 (heat shock protein 90 alpha family class A member 1)
- TPT1 (tumor protein, translationally-controlled 1)
- TMSB10 (thymosin beta 10)
- RPLP1 (ribosomal protein lateral stalk subunit P1)
- PITPNC1 (phosphatidylinositol transfer protein cytoplasmic 1)
- VIM (vimentin)
- RPS6 (ribosomal protein S6)
- PTMA (prothymosin alpha)
- RPS24 (ribosomal protein S24)
- RPS12 (ribosomal protein S12)
- NUCKS1 (nuclear casein kinase and cyclin dependent kinase substrate 1)
- RPS8 (ribosomal protein S8)
- RPL36A (ribosomal protein L36a)
- RPLP2 (ribosomal protein lateral stalk subunit P2)
- LMNA (lamin A/C)
- RPL12 (ribosomal protein L12)
- RPS21 (ribosomal protein S21)
- SOX4 (SRY-box transcription factor 4)
- RPL7A (ribosomal protein L7a)
- RPS19 (ribosomal protein S19)
- HERC4 (HECT and RLD domain containing E3 ubiquitin protein ligase 4)
- RPL26 (ribosomal protein L26)
- RPL23 (ribosomal protein L23)
- ATP2B1 (ATPase plasma membrane Ca2+ transporting 1)
- RPL9 (ribosomal protein L9)
- RPL35A (ribosomal protein L35a)
- SRGAP1 (SLIT-ROBO Rho GTPase activating protein 1)
- RPL34 (ribosomal protein L34)
- EXT1 (exostosin glycosyltransferase 1)
- RPS23 (ribosomal protein S23)
- PDLIM5 (PDZ and LIM domain 5)
- RPS14 (ribosomal protein S14)
- AKAP13 (A-kinase anchoring protein 13)
- BASP1 (brain abundant membrane attached signal protein 1)
- TBC1D8 (TBC1 domain family member 8)
- RPL18 (ribosomal protein L18)
- PABPN1 (poly(A) binding protein nuclear 1)
- SH3KBP1 (SH3 domain containing kinase binding protein 1)
- NFE2L2 (NFE2 like bZIP transcription factor 2)
- LRRFIP1 (LRR binding FLII interacting protein 1)
- RPS13 (ribosomal protein S13)
- RPL31 (ribosomal protein L31)
- RPS25 (ribosomal protein S25)
- RPLP0 (ribosomal protein lateral stalk subunit P0)
- MT2A (metallothionein 2A)
- ADARB2 (adenosine deaminase RNA specific B2 (inactive))
- RPL17-C18orf32 (RPL17-C18orf32 readthrough)
- CD109 (CD109 molecule)
- PABPC1 (poly(A) binding protein cytoplasmic 1)
- RPS28 (ribosomal protein S28)
- CBX3 (chromobox 3)
- EIF1 (eukaryotic translation initiation factor 1)
- RPL37 (ribosomal protein L37)
- RPS17 (ribosomal protein S17)
- S100A6 (S100 calcium binding protein A6)
- RPS27 (ribosomal protein S27)
- TUBA1B (tubulin alpha 1b)
- ASTN2 (astrotactin 2)
- FTH1 (ferritin heavy chain 1)
- RPL11 (ribosomal protein L11)
- MGST1 (microsomal glutathione S-transferase 1)
- MFSD12 (major facilitator superfamily domain containing 12)
- PFN1 (profilin 1)
- RPL5 (ribosomal protein L5)
- MIDN (midnolin)
- PPIG (peptidylprolyl isomerase G)
- RPL36 (ribosomal protein L36)
- KPNB1 (karyopherin subunit beta 1)
- RPL32 (ribosomal protein L32)
- RPS4X (ribosomal protein S4 X-linked)
- TOP2A (DNA topoisomerase II alpha)
- NACA (nascent polypeptide associated complex subunit alpha)
- POTEF (POTE ankyrin domain family member F)
- PA2G4 (proliferation-associated 2G4)
- RACK1 (receptor for activated C kinase 1)
- NT5C2 (5'-nucleotidase, cytosolic II)
- WWOX (WW domain containing oxidoreductase)
- RASAL2 (RAS protein activator like 2)
- IRS2 (insulin receptor substrate 2)
- RPS3 (ribosomal protein S3)
- NAP1L1 (nucleosome assembly protein 1 like 1)
- EIF4A1 (eukaryotic translation initiation factor 4A1)
- GNB1 (G protein subunit beta 1)
- RPL37A (ribosomal protein L37a)
- FMNL2 (formin like 2)
- GPRC5A (G protein-coupled receptor class C group 5 member A)
- ACTN4 (actinin alpha 4)
- RUNX1 (RUNX family transcription factor 1)
- CUX1 (cut like homeobox 1)
- PMEPA1 (prostate transmembrane protein, androgen induced 1)
- VCL (vinculin)
- NCOR2 (nuclear receptor corepressor 2)
- PRKN (parkin RBR E3 ubiquitin protein ligase)
- RPL8 (ribosomal protein L8)
- RPS16 (ribosomal protein S16)
- UQCRB (ubiquinol-cytochrome c reductase binding protein)
- TNRC18 (trinucleotide repeat containing 18)
- CREB5 (cAMP responsive element binding protein 5)
- PCBP2 (poly(rC) binding protein 2)
- SLC7A2 (solute carrier family 7 member 2)

Decreased expression (100):
- FN1 (fibronectin 1)
- HSP90B1 (heat shock protein 90 beta family member 1)
- NAMPT (nicotinamide phosphoribosyltransferase)
- CDH11 (cadherin 11)
- HSPA5 (heat shock protein family A (Hsp70) member 5)
- GAPDH (glyceraldehyde-3-phosphate dehydrogenase)
- PDE4D (phosphodiesterase 4D)
- EFNA5 (ephrin A5)
- PDE10A (phosphodiesterase 10A)
- ZC3HAV1 (zinc finger CCCH-type containing, antiviral 1)
- IGFBP3 (insulin like growth factor binding protein 3)
- LIMCH1 (LIM and calponin homology domains 1)
- ASPH (aspartate beta-hydroxylase)
- DST (dystonin)
- SPOCK1 (SPARC (osteonectin), cwcv and kazal like domains proteoglycan 1)
- CXCL8 (C-X-C motif chemokine ligand 8)
- PGK1 (phosphoglycerate kinase 1)
- CANX (calnexin)
- ELL2 (elongation factor for RNA polymerase II 2)
- FNDC3B (fibronectin type III domain containing 3B)
- CD55 (CD55 molecule (Cromer blood group))
- SEMA3A (semaphorin 3A)
- SOD2 (superoxide dismutase 2)
- PSD3 (pleckstrin and Sec7 domain containing 3)
- MYOF (myoferlin)
- NCOA7 (nuclear receptor coactivator 7)
- TBXT (T-box transcription factor T)
- EPB41L3 (erythrocyte membrane protein band 4.1 like 3)
- DYNC1H1 (dynein cytoplasmic 1 heavy chain 1)
- SPTBN1 (spectrin beta, non-erythrocytic 1)
- COL8A1 (collagen type VIII alpha 1 chain)
- ERO1A (endoplasmic reticulum oxidoreductase 1 alpha)
- PDIA3 (protein disulfide isomerase family A member 3)
- PLEKHA5 (pleckstrin homology domain containing A5)
- BZW1 (basic leucine zipper and W2 domains 1)
- CALM1 (calmodulin 1)
- RBMS3 (RNA binding motif single stranded interacting protein 3)
- IL6 (interleukin 6)
- PDE3A (phosphodiesterase 3A)
- TGFBI (transforming growth factor beta induced)
- FAM13A (family with sequence similarity 13 member A)
- RGS2 (regulator of G protein signaling 2)
- MGAT5 (alpha-1,6-mannosylglycoprotein 6-beta-N-acetylglucosaminyltransferase)
- ANTXR1 (ANTXR cell adhesion molecule 1)
- PCBP3 (poly(rC) binding protein 3)
- OASL (2'-5'-oligoadenylate synthetase like)
- MDM2 (MDM2 proto-oncogene)
- TMX4 (thioredoxin related transmembrane protein 4)
- SLC39A8 (solute carrier family 39 member 8)
- LDHA (lactate dehydrogenase A)
- KDM3A (lysine demethylase 3A)
- SCD (stearoyl-CoA desaturase)
- GLIS3 (GLIS family zinc finger 3)
- ESYT2 (extended synaptotagmin 2)
- RIGI (RNA sensor RIG-I)
- DNER (delta/notch like EGF repeat containing)
- TRIO (trio Rho guanine nucleotide exchange factor)
- PBX1 (PBX homeobox 1)
- SPAG9 (sperm associated antigen 9)
- LAMC1 (laminin subunit gamma 1)
- SERPINB2 (serpin family B member 2)
- ESM1 (endothelial cell specific molecule 1)
- KMT2E (lysine methyltransferase 2E (inactive))
- ERRFI1 (ERBB receptor feedback inhibitor 1)
- RAB3B (RAB3B, member RAS oncogene family)
- EPHA4 (EPH receptor A4)
- EXOC4 (exocyst complex component 4)
- MAP4K4 (mitogen-activated protein kinase kinase kinase kinase 4)
- NEK7 (NIMA related kinase 7)
- HSP90AB1 (heat shock protein 90 alpha family class B member 1)
- LMAN1 (lectin, mannose binding 1)
- PPFIBP1 (PPFIB scaffold protein 1)
- FTL (ferritin light chain)
- PJA2 (praja ring finger ubiquitin ligase 2)
- DDX60 (DExD/H-box helicase 60)
- LAMB1 (laminin subunit beta 1)
- GIGYF2 (GRB10 interacting GYF protein 2)
- COL5A2 (collagen type V alpha 2 chain)
- NFAT5 (nuclear factor of activated T cells 5)
- WARS1 (tryptophanyl-tRNA synthetase 1)
- PDE7B (phosphodiesterase 7B)
- IFIT3 (interferon induced protein with tetratricopeptide repeats 3)
- DOCK4 (dedicator of cytokinesis 4)
- CRIM1 (cysteine rich transmembrane BMP regulator 1)
- AHR (aryl hydrocarbon receptor)
- PDIA6 (protein disulfide isomerase family A member 6)
- GOLGA4 (golgin A4)
- GBE1 (1,4-alpha-glucan branching enzyme 1)
- NGLY1 (N-glycanase 1)
- TPR (translocated promoter region, nuclear basket protein)
- CSGALNACT1 (chondroitin sulfate N-acetylgalactosaminyltransferase 1)
- CTNND2 (catenin delta 2)
- AFF4 (ALF transcription elongation factor 4)
- NEDD1 (NEDD1 gamma-tubulin ring complex targeting factor)
- MXI1 (MAX interactor 1, dimerization protein)
- SETX (senataxin)
- ZBTB38 (zinc finger and BTB domain containing 38)
- ADGRB3 (adhesion G protein-coupled receptor B3)
- ALDH3A1 (aldehyde dehydrogenase 3 family member A1)
- ZNF292 (zinc finger protein 292)

Gene set: Futibatinib_NCI-H460
Futibatinib perturbation in NCI-H460 cell line (Tahoe Therapeutics)
